Organism: Homo sapiens
Source: CM4AI KOLF21J CRISPRi Gene Perturbation Atlas, Harmonizome

Up-regulated genes (285):
ACAT1, ACER1, ACTL7A, ADAM12, ADAMTS14, ADAMTS6, ADGB, ADH1B, ADH5, ALDH6A1, AMDHD1, AMIGO1, ANKRD62, APOC2, AQP10, ARHGAP39, ARMH2, ASB9, ASCL2, BANF2, BCL2A1, BDKRB1, BTC, BUB3, C11orf24,
C1QTNF9B, C2orf42, C5orf46, CA5A, CABCOCO1, CACNG7, CALCA, CBLN4, CCN3, CCNI, CD22, CD248, CD69, CDIN1, CFAP157, CFAP97D2, CHPT1, CHRDL2, CLDN23, CLEC6A, COL6A5, COLEC10, CPB1, CRHR1, CSAG2,
CT55, CTRB1, CXCL16, CYGB, DES, DMP1, DNAAF6, DPPA3, DUSP26, EBI3, EDN3, EGR3, EIF2S3B, EIF3CL, EIF4A2, EPX, ERMN, ESYT2, EXOC5, F7, FAAH, FABP4, FAM90A1, FBXO36, FBXO7,
FGF17, FGF21, FGF7, FIGNL1, FLII, FLOT1, FOXA2, FOXE3, FUT3, GALP, GBP4, GCSAM, GGACT, GGTA1, GH2, GJB2, GMNC, GNA12, GNGT2, GPD1, GPR26, GPR34, GZMA, H2BW2, HEY2,
HMX3, HOXA7, HSD3B2, IBSP, ICE2, IFT81, IL21R, IL5, IMMP2L, INO80C, ITGB2, ITIH5, ITK, JMJD8, KIAA1755, KLC3, KLF13, KLHDC1, LAPTM5, LOC107986837, LOC124906892, LRRC3B, LRRC71, LRRC73, LRTM3,
LYRM7, MAMLD1, MAP3K19, MCOLN3, MEP1B, METTL25B, MEX3C, MFAP5, MGAT5, MIOX, MLC1, MMAA, MMEL1, MUCL3, MYOM2, MYOT, NAA11, NDUFA3, NFKBIA, NLRP9, NOG, NPIPA7, NPIPB2, NPY1R, NT5DC4,
OCIAD1, ODF1, ODF4, ODR4, OIT3, OR1B1, OR2A42, OR51B5, OR51I2, OR52N2, OR9H1, OR9Q1, ORC4, OSBPL2, PALMD, PCDH8, PCDHA3, PCDHAC2, PCDHGB2, PDCD1LG2, PDPK1, PDS5B, PFDN2, PGAP4, PHGR1,
PJVK, PKD1L1, PKMYT1, PLAC9, PLAGL2, PPP1R14C, PPP4R3B, PRB1, PRKCZ, PRR4, PRSS36, PTGER4, PTH1R, PTPN22, PTPRC, QPRT, RAB12, RAB25, RAB44, RABL2B, RAET1E, RAMACL, RASL10A, RCL1, RD3,
RFPL2, RHCG, RHOF, RIMBP3C, RNASE11, RNF17, ROPN1, RPLP2, RPS16, RPS17, RPS25, RS1, RTBDN, S100A2, SAMD11, SEH1L, SERINC4, SFTPB, SGCG, SHC2, SHE, SLC17A6, SLC29A1, SLC5A8, SLC6A1,
SLC6A12, SLC6A13, SLC6A3, SLFN11, SMPD3, SNRNP200, SNX12, SPAG8, SPATC1L, SPDYE2B, SPDYE8, SPI1, SPMIP9, SRPX2, SSTR3, STEAP1B, STING1, STK38L, SV2B, SYF2, SYN3, TAF6, TAF7L, TBC1D3L, TBCK,
TBR1, TCL1B, TDRD9, TMEM40, TMPRSS15, TNFSF15, TPRX1, TRAPPC5, TRIM55, TRPM1, TTC16, TTLL13, TYR, UBA7, UBAC1, UBXN10, UGP2, UNC13C, USP36, USP50, VAT1, VDAC2, VTCN1, VTN, WRNIP1,
XCL2, XG, YOD1, ZBED4, ZNF213, ZNF257, ZNF519, ZNF711, ZNF835, ZSCAN4

Silenced gene: MRPL10
